Organism: Mus musculus
Source: Enrichr library RummaGEO DrugPerturbations 2025
Set type: genes differentially expressed after treatment with a drug or compound
Resource: https://rummageo.com/

Up-regulated or higher (6):
- Ccr7 (C-C motif chemokine receptor 7)
- Cdca5 (cell division cycle associated 5)
- Cyp39a1 (cytochrome P450, family 39, subfamily a, polypeptide 1)
- Hsd17b8 (hydroxysteroid 17-beta dehydrogenase 8)
- Spsb3 (splA/ryanodine receptor domain and SOCS box containing 3)
- Swsap1 (SWIM type zinc finger 7 associated protein 1)

Down-regulated or lower (21):
Gpkow, Mtmr11, Mad2l2, Pigt, Ift27, Maml1, Tollip, Mllt11, Shfl, Gpx3, Ncapd2, Taf6l, Zdhhc12, Brca1, Mrps18a, P2rx1, Nipal3, Mras, Epdr1, Dgat1, Rcc1

Gene set: GSE164364 2 V 3 ZYMOSAN MOUSE
Study: GSE164364
